Organism: Homo sapiens
Source: Enrichr library LINCS L1000 Chem Pert
Set type: genes differentially expressed after treatment with a drug or compound
Resource: https://clue.io/

Up-regulated or higher (55):
- ACAA1 (acetyl-CoA acyltransferase 1)
- ADD3 (adducin 3)
- ADH1B (alcohol dehydrogenase 1B (class I), beta polypeptide)
- BCHE (butyrylcholinesterase)
- BLMH (bleomycin hydrolase)
- CHI3L1 (chitinase 3 like 1)
- CYP4F3 (cytochrome P450 family 4 subfamily F member 3)
- DMTF1 (cyclin D binding myb like transcription factor 1)
- DNAJC12 (DnaJ heat shock protein family (Hsp40) member C12)
- DUSP1 (dual specificity phosphatase 1)
- EGFL6 (EGF like domain multiple 6)
- EIF5A (eukaryotic translation initiation factor 5A)
- ETV1 (ETS variant transcription factor 1)
- FGFR3 (fibroblast growth factor receptor 3)
- FIS1 (fission, mitochondrial 1)
- FOLR1 (folate receptor alpha)
- GAL (galanin and GMAP prepropeptide)
- GALNT12 (polypeptide N-acetylgalactosaminyltransferase 12)
- GPM6A (glycoprotein M6A)
- GPM6B (glycoprotein M6B)
- IFT57 (intraflagellar transport 57)
- IL13RA2 (interleukin 13 receptor subunit alpha 2)
- ITM2C (integral membrane protein 2C)
- LAMP3 (lysosome associated membrane protein 3)
- LEF1 (lymphoid enhancer binding factor 1)
- MAP4K4 (mitogen-activated protein kinase kinase kinase kinase 4)
- MAP7 (microtubule associated protein 7)
- MECOM (MDS1 and EVI1 complex locus)
- METRN (meteorin, glial cell differentiation regulator)
- MICALL1 (MICAL like 1)
- MMP9 (matrix metallopeptidase 9)
- NEBL (nebulette)
- NRP1 (neuropilin 1)
- OSBPL8 (oxysterol binding protein like 8)
- PIGB (phosphatidylinositol glycan anchor biosynthesis class B)
- PLAAT4 (phospholipase A and acyltransferase 4)
- PON2 (paraoxonase 2)
- PRKAR2B (protein kinase cAMP-dependent type II regulatory subunit beta)
- PRKCB (protein kinase C beta)
- REEP1 (receptor accessory protein 1)
- SELENBP1 (selenium binding protein 1)
- SELENOP (selenoprotein P)
- SERPING1 (serpin family G member 1)
- SLC39A8 (solute carrier family 39 member 8)
- SLIT2 (slit guidance ligand 2)
- SPRED2 (sprouty related EVH1 domain containing 2)
- STC1 (stanniocalcin 1)
- STS (steroid sulfatase)
- TDO2 (tryptophan 2,3-dioxygenase)
- TMEM158 (transmembrane protein 158)
- TTC3 (tetratricopeptide repeat domain 3)
- VWA8 (von Willebrand factor A domain containing 8)
- XIST (X inactive specific transcript)
- YME1L1 (YME1 like 1 ATPase)
- ZBTB35 (zinc finger and BTB domain containing 35)

Down-regulated or lower (87):
ACTA2, ANPEP, ASCL1, BAG3, BASP1, BTG1, CCNA2, CCNB2, CD200, CD24, CD58, CDCA4, DAPK1, DNAJB1, FOSL1, FOXJ3, GABRP, GADD45B, HMGCS1, HOXA10, HSPA1A, HSPA6, HSPA8, IDI1, IER3,
IER5, IGF1R, IGKC, IGL, INSIG1, JMJD6, KLK11, KLK5, KLK6, KRT14, KRT17, KRT6B, KRT7, LDLR, MAFF, MARCKS, MGP, MSMO1, MYC, NFIB, NFIL3, NFKBIA, NREP, NRN1, NUP62,
NXN, PARP2, PCNA, PKM, PLPP3, PUF60, RBPJ, RLF, RNMT, RPL36AL, RPS4Y1, S100A8, SC5D, SCD, SERPINB2, SFN, SFRP1, SINHCAF, SMAD7, SPOCK1, SPRR1B, SRGN, TACSTD2, TENT4A, TFF3,
TIMM9, TM4SF1, TNFRSF11B, TNS1, TSPYL5, TUBB6, TYMS, VCAN, VDAC1, XBP1, ZBTB18, ZBTB5

Gene set: LJP007 HA1E 24H-mitoxantrone-10
